# Cloxacillin (sodium)_HCT15

Organism: Homo sapiens
Source: Harmonizome dataset Tahoe Therapeutics Tahoe 100M Perturbation Atlas
Set type: drug perturbation
Association: gene-drug perturbation associations by differential expression of gene following drug perturbation
Measurement: gene expression by RNA-seq

Cloxacillin (sodium) perturbation in HCT15 cell line (Tahoe Therapeutics)

Increased expression (100):
- NDRG1 (N-myc downstream regulated 1)
- P4HA1 (prolyl 4-hydroxylase subunit alpha 1)
- ERO1A (endoplasmic reticulum oxidoreductase 1 alpha)
- P4HB (prolyl 4-hydroxylase subunit beta)
- SLC2A3 (solute carrier family 2 member 3)
- ERRFI1 (ERBB receptor feedback inhibitor 1)
- PLAUR (plasminogen activator, urokinase receptor)
- AHNAK (AHNAK nucleoprotein)
- PLOD2 (procollagen-lysine,2-oxoglutarate 5-dioxygenase 2)
- GAPDH (glyceraldehyde-3-phosphate dehydrogenase)
- GBE1 (1,4-alpha-glucan branching enzyme 1)
- ESYT2 (extended synaptotagmin 2)
- OGA (O-GlcNAcase)
- PGK1 (phosphoglycerate kinase 1)
- ENO1 (enolase 1)
- HSP90B1 (heat shock protein 90 beta family member 1)
- FAM117B (family with sequence similarity 117 member B)
- BNIP3L (BCL2 interacting protein 3 like)
- PRELID2 (PRELI domain containing 2)
- ZNF292 (zinc finger protein 292)
- RBPJ (recombination signal binding protein for immunoglobulin kappa J region)
- TXNIP (thioredoxin interacting protein)
- RNF24 (ring finger protein 24)
- TNKS (tankyrase)
- GPRC5A (G protein-coupled receptor class C group 5 member A)
- RIOK3 (RIO kinase 3)
- PFKFB3 (6-phosphofructo-2-kinase/fructose-2,6-biphosphatase 3)
- PFKFB4 (6-phosphofructo-2-kinase/fructose-2,6-biphosphatase 4)
- MYH9 (myosin heavy chain 9)
- RLF (RLF zinc finger)
- MXI1 (MAX interactor 1, dimerization protein)
- HOOK2 (hook microtubule tethering protein 2)
- YEATS2 (YEATS domain containing 2)
- EGLN1 (egl-9 family hypoxia inducible factor 1)
- DSPP (dentin sialophosphoprotein)
- INSIG2 (insulin induced gene 2)
- ITGA2 (integrin subunit alpha 2)
- HIVEP2 (HIVEP zinc finger 2)
- EEF1A1 (eukaryotic translation elongation factor 1 alpha 1)
- GOLGA4 (golgin A4)
- FHIP1A (FHF complex subunit HOOK interacting protein 1A)
- ZNF638 (zinc finger protein 638)
- RNMT (RNA guanine-7 methyltransferase)
- DDIT4 (DNA damage inducible transcript 4)
- SUCO (SUN domain containing ossification factor)
- KDM3A (lysine demethylase 3A)
- PRKRIP1 (PRKR interacting protein 1)
- KDM7A (lysine demethylase 7A)
- TMF1 (TATA element modulatory factor 1)
- SFXN1 (sideroflexin 1)
- TMTC2 (transmembrane O-mannosyltransferase targeting cadherins 2)
- N4BP2L2 (NEDD4 binding protein 2 like 2)
- TAC4 (tachykinin precursor 4)
- HILPDA (hypoxia inducible lipid droplet associated)
- ACBD3 (acyl-CoA binding domain containing 3)
- CANX (calnexin)
- SDC4 (syndecan 4)
- SERPINB1 (serpin family B member 1)
- USP9Y (ubiquitin specific peptidase 9 Y-linked)
- SRP54 (signal recognition particle 54)
- WWC2 (WW and C2 domain containing 2)
- PPP1R15A (protein phosphatase 1 regulatory subunit 15A)
- TBC1D22A (TBC1 domain family member 22A)
- CORO1C (coronin 1C)
- LMAN1 (lectin, mannose binding 1)
- EIF1 (eukaryotic translation initiation factor 1)
- ZCCHC7 (zinc finger CCHC-type containing 7)
- MINDY2 (MINDY lysine 48 deubiquitinase 2)
- ZNF654 (zinc finger protein 654)
- ARRDC3 (arrestin domain containing 3)
- OXSR1 (oxidative stress responsive kinase 1)
- ARL6IP1 (ARL6 interacting reticulophagy regulator 1)
- ANGPTL4 (angiopoietin like 4)
- RPL3 (ribosomal protein L3)
- ENO2 (enolase 2)
- MIMS1 (mitochondrial inner membrane structural 1)
- NPM1 (nucleophosmin 1)
- AVL9 (AVL9 cell migration associated)
- IFIT2 (interferon induced protein with tetratricopeptide repeats 2)
- PHF21A (PHD finger protein 21A)
- ITGA3 (integrin subunit alpha 3)
- UBA2 (ubiquitin like modifier activating enzyme 2)
- UBXN7 (UBX domain protein 7)
- PLEKHA2 (pleckstrin homology domain containing A2)
- RBM26 (RNA binding motif protein 26)
- TRA2A (transformer 2 alpha homolog)
- ARL5B (ARF like GTPase 5B)
- PCM1 (pericentriolar material 1)
- PDK3 (pyruvate dehydrogenase kinase 3)
- HIPK3 (homeodomain interacting protein kinase 3)
- USP37 (ubiquitin specific peptidase 37)
- POM121 (POM121 transmembrane nucleoporin)
- CDK19 (cyclin dependent kinase 19)
- POFUT4 (protein O-fucosyltransferase 4)
- BRD2 (bromodomain containing 2)
- XRN1 (5'-3' exoribonuclease 1)
- MORF4L2 (mortality factor 4 like 2)
- PPP1R13L (protein phosphatase 1 regulatory subunit 13 like)
- EPN2 (epsin 2)
- TNFRSF10D (TNF receptor superfamily member 10d)

Decreased expression (100):
HSP90AA1, PTMA, TMSB10, FAT1, HNRNPA2B1, HSPD1, VCL, INTS6, RPL35A, EGR1, POTEF, S100A9, RPLP1, DLG1, ANKRD17, ACTG1, RPLP2, PKM, TENM3, NFAT5, HMGA1, TPT1, RPS6, TUBA1B, RPL23,
HMGA2, APBB2, RAD51B, RPS8, RPS21, CENPF, RPS19, PFN1, RPL5, WWOX, FAF1, CCND1, RPL34, MSI2, FHIT, CBX3, GMDS, HMGB1, EIF5B, RPS24, MT2A, TPI1, KRT18, CADPS, RPL31,
FBXO11, ARIH1, PA2G4, RPL19, YWHAB, RPS23, EIF4G3, MCL1, RPS15, SERBP1, RPL26, SON, RPL37A, DDX5, RPS25, SPIDR, LARP1B, PRKDC, ATP1B3, TPM4, FRAS1, NUCKS1, RPL18, MKI67, HNRNPD,
DCBLD2, RPS11, CEMIP2, PABPN1, BAZ1B, DDX46, RPL27A, VTI1A, RPL12, NASP, RPL11, MTHFD1L, ZNRF3, RPL32, RPS29, PDLIM5, FUS, PTPRK, RPLP0, SIPA1L1, FRMD5, SMARCA4, MORC4, DIAPH2, SMARCC1
